Organism: Homo sapiens
Source: Enrichr library Gene Perturbations from GEO
Set type: genes differentially expressed after knockdown, knockout, mutation or overexpression of the named gene
Resource: http://www.ncbi.nlm.nih.gov/geo/

Up-regulated or higher (308):
COX5B, LSM3, PFN1, EMC4, TOMM22, U2AF2, MCTS1, NDUFB9, MT2A, LSM2, UQCRQ, CRLS1, NDUFS8, SEC61G, SDF2L1, PCLAF, WDR83OS, MRPL23, PRDX1, COPS5, PDCD2L, CMC2, POLR2F, RNF181, POMP,
POLR2I, ATP5ME, MRPS17, RNASEK, AIMP2, TSR2, RPS13, GLA, BCYRN1, S100A10, MRPL48, EIF4E2, NAA38, BUD23, ESD, RPL10A, PPIB, LAMTOR4, GAGE7, ELOC, SSR4, PSMB7, RPS24, DCTPP1, RPL27A,
MRPL20, NHP2, PDCD5, POLR2H, KRTCAP2, RPL35A, ZNHIT1, NDUFB10, RPL13AP3, RPS7, COX7B2, NDUFA1, NDUFA3, NUDT1, COX6B1, ZNF593, RPL34, NDUFS3, TBCA, CCDC59, MRPS7, MRPS18C, PRICKLE4, VPS29, EXOSC5,
MYG1, RPS17, MAGOH, C11ORF48, RPL23, SNAR-A1, VGF, RAB5IF, PSMB5, EIF1, SDHB, SIVA1, LSM7, MRPS28, RPS9, UBA52, ATP5MF, C12orf57, MRPL18, GTSF1, GABARAPL2, PSMA6, CCN1, MRPL27, CSTB,
PAM16, NDUFB2, NDUFB7, MGST3, RPS4X, HAX1, TXN, ZBED8L, HINT1, PARL, ATP6V1G1, RPS11, CSNK2B, RBX1, RNA28S5, OAZ1, S100A11, PSMA3, CKLF, PRDX5, RABEPK, RPL26, SNRPG, MRPL15, NOP16,
SLIRP, TRMT112, NDUFA12, RPS3, TMEM60, SNHG5, DRAP1, METTL5, UQCC2, RPL14, POLR2G, MRPL33, UQCRB, PSMB4, COMMD3, NME1, RPS5, ATP5MJ, NDUFB11, EBNA1BP2, TMEM160, TMEM147, CCND1, LGALS1, MRPL36,
TPRG1L, COX7C, GNG11, RPL29, PSMA7, PSMB2, CIAO2B, RPP21, ACOT13, COX6A1, TMA7, SQSTM1, RPS15, HSPE1, GAGE6, ELOB, EMC6, TIMMDC1, MRPL21, ATP5PO, SS18L2, RBIS, HINT2, COQ10B, NDUFS6,
CKS2, MRPS24, GEMIN6, NDUFB3, ATP6V0B, RPS21, TMEM14B, CHPT1, FAU, UBE2V2, ZNHIT3, EEF1A1, HIGD2A, SNU13, DYNLL1, NPC2, TOMM7, MIF, ATP5MC1, C19orf53, TBCB, SEC11C, NDUFA8, MRFAP1, BOLA3,
ERH, EMP3, EEF1B2, TAF15, PSMB3, ENY2, TMEM205, STRA13, MYDGF, RPL27, DYNLRB1, ASNS, ATP5MG, RPA3, MT1X, PFDN6, BOLA2B, DDT, TM4SF18, IMP4, SSBP1, RPL36AL, COX17, DPCD, GSTO1,
SPCS1, UQCRH, ANXA1, EXOSC3, DPY30, PSMB6, NDUFAB1, TIMM10, MPHOSPH6, ATOX1, NOSIP, PTRH2, PFDN5, NOL7, NOP10, LSM5, GTF2A2, DDA1, UQCRFS1, COXFA4, NAA10, MRPL22, PSMC4, BUD31, AP2S1,
MALSU1, RPL19, AHSA1, EIF6, RABGGTB, SEM1, ATP5PF, DAD1, EMG1, GTF2H5, CKS1B, SOD1, TMEM126A, SRSF5, RHOXF2, SERF2, RPL13AP6, BRI3, NEDD8, UBL5, RPS19, NDUFS5, SFT2D1, ANKRD1, SERF1B,
PDCD6, ROMO1, RPL39, DYNLT2B, PSMB10, BLOC1S1, TNPO2, NUDC, RPLP2, ID3, CENPN, COX8A, MRPS21, COX7A2L, RNF7, TXNDC17, NDUFB8, EIF3I, SNRPF, COX6C, RPS18, RPL36, COX7A2, MRPL41, SRSF9,
SNRPA1, COMMD6, NDUFA11, TMEM258, MRPL1, IMP3, RPL31, TNFRSF12A

Down-regulated or lower (292):
AARS1 ACTB ACTG1 ACTN1 ACTR2 ACVR1 ADD1 ADIPOR2 AHCY AHNAK2 AHR AKR7A2 ALDOA ALKBH5 ANGPTL4 ANP32B AP1M1 ARHGAP1 ARL6IP1 ARL6IP6 ARPC1A ARPC5 ATP5F1A ATP5F1C ATP6AP2
ATP6V1A AXL BCKDK BET1L BNIP3 BOP1 BRAT1 BTBD2 CALM1 CALM2 CALM3 CAP2 CAPN1 CAVIN1 CCN2 CCND3 CCNG1 CCNI CCT2 CCT7 CD44 CD81 CDC20 CDK2AP1 CDT1
CLCN7 CLDN1 CLIP3 CNDP2 CNN3 COX4I1 COXFA4L3 CPNE3 CRKL CTDSP2 CTSD CUEDC1 CYB5B DAP DARS1 DAZAP2 DCBLD2 DCTN2 DDIT4 DDOST DDX5 DECR1 DEK DNAJA3 DNAJC28
DNMT1 DPYSL2 DYNC1H1 EEF1A2 EEF2 EFHD2 EIF3E EIF4A1 EIF4A2 EIF4B ELOVL5 ENO1 EPHA2 EPN1 EPRS1 ERRFI1 EVL FAF2 FAM120A FASN FBXO27 FLOT2 FNBP1 FOXD1 FOXN2
FRMD8 FSCN1 G3BP1 GAPDH GLDC GLG1 GNAS GNS GPI GTPBP6 H2AZ1 HGS HMGCS1 HMGN1 HMGN4 HMMR HNRNPC HNRNPD HNRNPH1 HNRNPM HSP90AA1 HSP90AB1 HSPA8 IL18 IST1
ITM2B JMJD8 JUND KAT2A KLHL5 LAMA5 LAMP1 LAPTM4B LASP1 LDHA LDHB LDLR LMNA LTA4H MAGED1 MAN2B2 MAP4K2 MARCKS MATR3 MCM7 MCUB MEPCE METAP2 MMADHC MMS19
MSH6 MTCH1 MXD4 MYC MYH10 MYH9 MYL12A MYL12B NAP1L1 NCOA4 NETO2 NFKB1 NIBAN2 NME4 NOL11 NOL12 NOP53 NT5C2 NT5E NUCB1 NUCKS1 OGA OSBP PABPC1 PACSIN2
PAPOLA PARP1 PCBP1 PFKFB4 PGK1 PIAS3 PIK3R2 PLAU PLBD1 PLEKHA1 PLIN3 PLOD1 PNPO POLD2 POLE3 POLR2A PPA1 PPP1CC PPP2CA PPT1 PRKAR1A PRKDC PRNP PSAP PTBP1
PTGES3 PTMA QARS RARS1 RBM14 RBM22 RBMX REEP5 RHOA RIPOR1 RPIA RPL15 RPL7A RPN1 RPS14 RPS23 RPS25 RPS28 RPS8 SCAP SCARB1 SCD SEPTIN9 SF3B2 SGSM2
SLAIN1 SLC38A1 SLC38A2 SLC75A1 SLC7A5 SPDL1 SRSF1 SRSF2 SRSF6 SSR1 STARD7 STMN3 SUMO2 SUMO3 TCF25 TEX261 TGFBI THEM6 TIMCC TKT TMBIM6 TMED2 TMEM106C TMEM158 TMEM181
TMEM230 TMEM9B TMSB10 TOMM20 TOMM40 TPD52L2 TPI1 TPM1 TRA2B TRAM1 TSC22D4 TSPAN17 TUBA1A TUBA1C TUBB TUBB2B TUBB3 TUG1 TXLNA TYMS UAP1 UBB UBC UHRF1 URI1
VCF1 VCL VDAC2 VEZF1 VIM VMA21 WDR54 WSB2 XRCC5 YARS1 YBX3 YWHAH YWHAQ YWHAZ YY1 ZDHHC8 ZNF486

Gene set: GAPDH KD human GSE15723 sample 2241
Study: GSE15723
